# Daunorubicin-4 mg/kg in Saline-Rat-Kidney-14d

Organism: Rattus norvegicus
Source: Enrichr library DrugMatrix
Set type: genes differentially expressed in rat or human cells and tissues after a compound
Resource: https://ntp.niehs.nih.gov/drugmatrix/

Up-regulated or higher (321):
Cdc42, Ran, Ca2, Ca3, Cryz, Ltap1, Banf1, Bri3, Selenof, Klk1b3, Rpl10a, Acaa2, Cdkn1a, Acss2, Slc37a4, Gal, Hnmt, Elovl1, Ankrd13c, Cavin3, Cela1, Pacc1, Rheb, Pccb, Rnh1,
Btf3, Slc25a30, Gc, Hao2, Dph3, Grpel1, LOC302085, Psmb10, Rpl12, Tmed7, Nrep, Bckdhb, Ostf1, Pyroxd2, Ndufv2, Ggh, Mrpl42, Ndrg1, Park7, Atp6v0b, Ppp1ca, Rps3a, Tfrc, Tbca, Bcap31,
Cdo1, Timm8a1, Crtap, Anapc11, Sult1c2a, Ciao2b, Slc35b3, Rarres2, Ncbp1, Arpin, Pgcka1, Hsbp1, Ctsh, Stt3b, Rhoc, Nipsnap1, Tmem134, Hoga1, Ndufs2, Bzw1, Rpl32, Gadd45a, Fn3k, Mgmt, Coprs,
Nme2, Snw1, Aldh6a1, Thnsl2, Ehd1, Sat2, Serf2, Rps10, Pnp, Cisd1, Vps25, Gdi2, Rps20, Psmb4, Hexa, Lyplal1, Nid2, Hpgd, Ak2, Tceal9, Sub1, Aqp7, Fmc1, Myh9, Chmp5,
Dcn, Ndufb11, Prdx2, Tceal8, Apoe, Ltbp4, Slc25a4, Cyb561, Pmpca, Gsta3, Psmc2, Ndufb5, Tmem176a, Cox7b, Tmem205, Etnk1, Iah1, Mrps25, Psmb7, Nsa2, Urod, Uqcrh, Mrps33, Polr2g, Sparc,
Sod1, Timm13, Dnpep, Galm, Cox14, Mrps23, Eci3, Hmgb1, Plac8, Bkgd, Fh, Glb1, Mrpl11, Timm10, Actr10, HIAT1, Cycs, Atp6ap2, Lyz2, Insig2, RGD1561181, Zfyve21, Bola1, Cmbl, Ndufs7,
Pet100, Prph, HIST1H4B, Psmb3, Slc2a5, Lamp1, Sostdc1, Uqcrc2, Tubb5, Pgk1, Psmd6, Rbp1, Prelid1, Tnfsf12, Timm23, Ndufa3, Anxa1, Fxyd2, Sdhd, Akr1a1, Ppa1, Psma4, Vps29, Aif1, Prodh2,
Eef1b2, Eef1g, Sec22b, Pkig, Rin2, Msrb1, Selenow, Mcee, Prdx1, Psma6, Atp5po, Mrps12, Cltrn, Phb2, Slc25a45, RT1-Da, Sar1b, Hibch, Tpm4, Apcs, Vrk3, Hsd17b10, Washc3, Mif, Tmem50a,
Cmc1, Ubl4a, Cd48, Rpl35a, C1h19orf12, Eif2s2, Gpr21, Atp5f1a, Rab5if, Rps17, Fam98a, Psat1, Vamp5, Scp2, Vmp1, Tfb2m, Nat8f3, Mbtps1, Ndufa5, C18h18orf32, Sephs2, Trappc1, Snrpel1, Rida, Atp5mc1,
Spp2, Paxx, Higd2a, Rps11, Tgm2, Sdhb, RT1-DMb, Itpa, Hspe1, Rps15, Pcbp1, Txn1, Stmn1, LOC103690178, Acta2, Tmt1a, Pdzk1ip1, Tff3, Mrpl27, Fuom, Atp5f1c, Acat1, Mpc1, Esd, Cdkn1c,
Rbbp6, Pfdn1, Tmlhe, Ephx2, Snrpb, Idh3g, Cyp4a8, Anp32e, Lactb2, Tagln, Ndufb7, Rbis, Tns1, Mxd4, Cox18, Naxd, Psme2, Atp5mf, Tjp1, Retsat, Slc22a1, Umod, Mrpl17, Spp1, Rps19,
Lmbrd1, Sft2d1, Nedd8, Dstn, Samm50, Ankrd37, Mrpl53, Calml4, Echdc2, Ndufb8, Pex5, Akr7a3, Rpl39, Rps6, Calm2, St3gal6, Rnaset2, Erlin1, Atp5mc3, Hmgb2, Lig1, Krt7, Phlda3, Ccdc12, Bdh2,
Lsm14a, Chchd3, Gtf2h5, Mgp, Cryab, Ccdc126, Tmpo, Tpm2, Nudt16l1, Mccc1, Ipo7, Gnpnat1, Psph, Echs1, Ndufaf8, Gsta2, Tmem256, Cmpk1, Rbm48, Eif5, Auh

Down-regulated or lower (279):
Akr1b1, Defb1, Tpp1, Prlr, Slc3a1, Wdr13, Hspa5, Decr1, Net1, Acsm2, Mbd3, Wbp2, Rab17, Hk1, Gstt3, Ppp1cb, Wnk1, Vps51, Tmem248, Mgll, Ivns1abp, Inhbe, Cdv3l1, Tnfaip1, Cxcl16,
Hnrnpk, Entpd4, Pts, Septin9, Rere, Dusp7, Clu, Man1c1, Ezr, Smad5, Hipk2, Rack1, Nomo1, Slc13a2, Adora3, Tram1, Rab29, Tmem50b, Grn, Rab11a, Pbld1, Pck1, Rnps1, Ccng1, Fat1,
Pxmp4, Arhgef3, Clp1, Mag, Coa5, Marchf6, Camk2n1, Copz1, Acadl, Tpcn1, Hpn, Acsl1, Cd63, Cops9, Cth, Rfk, Nisch, Wsb2, Adi1, Mrps35, Rab11fip5, Rnf19a, Lrpap1, Slc4a4, Bpnt1,
Ptprj, Rab11b, Ddx6, Slc6a12, Srrm2, Hbs1l, Slc38a3, LOC685548, Egln1, Cdc50a, Slc16a1, Cox5a, Nr1h4, Dcun1d5, Psmd3, Acsl3, Gpx2, Sypl1, Acy1, Copa, Pecr, Cyb5a, Fam120a, Fbxo21, Cubn,
Eps8l2, Tpt1, Dazap1, Immt, C17h6orf62-ps1, Faap24, Ehhadh, Clk2, Kctd6, Tacr1, Nlgn2, Slc25a10, Hdac6, Cstb, Zfp36l1, Sgta, Txnip, Slc27a2, Mfn2, Cxxc5, Ythdf3, Sert1, Rad23b, Mrpl18, Mpnd,
Nap1l4, Rmnd5a, Rbpms2, Xylb, Dpp4, Vdac3, Slc3a2, Kiaa1191, Rap1gap, Adtrp, Haao, Cops4, Slc22a12, Med25, Gpx3, RGD1564906, Mrpl15, Smpd1, Nedd4l, Atp5mc2, Slc6a8, Slc7a12, Glod5, Canx, Tmem252,
Rnpep, Chst10, Fermt2, Mecom, Aadat, Cd74, Clcnka, Mpp1, Ibsp, Ermp1, Plbd2, Lrp2, Dhrs11, Anpep, Popdc2, Kank1, C1qc, Nudt4, Slc22a18, Pah, Sptbn1, Gclm, Sumo3, Rnf7, Acadvl,
Slc6a18, Atp6v1a, Hand1, Sdcbp, Arl1, Furin, Rpl6, Ip6k1, Nedd4, Ak4, Gstp1, Gatm, Palm2akap2, Nit1, Prkar2a, Hspa4, Ak3, Serpini2, Irf2bpl, Mavs, Kcna2, Slc38a2, Ube2z, Cdh1, Rpl23,
Znrf1, Pnpla2, Fbh1, Acaa1b, Src, P4hb, Crym, Ppfibp1, Psmd2, Slpi, Hmga2, Cops6, Dusp3, Srsf11, Araf, Odc1, Dpp7, Galnt11, Hacl1, Ctsd, Enpep, Ctsc, Stx7, Gldc, Pdk2,
Slc22a2, Atp1b1, Pgam1, Prss8, Slc45a3, Cyp2e1, S100a4, Agxt2, Epcam, Pklr, Ctbp1, Mrfap1, Atp6v1c1, Atp5f1d, Kmt2b, Vdr, Igfbp5, Pdk3, Perp, Acox1, Pole4, Tln1, Tmem14c, Hspa8, Nptxr,
Plrg1, Lad1, Pan3, Srsf5, Arf5, Bsg, Osgin1, Minpp1, Slc25a25, Npm1, Swi5, Pdia3, Snx3, Atp6v0e2, Ccni, Cxcl12, Slc25a36, Shisa5, Dapk1, Fam20c, Larp4b, Clpx, Zc3h15-ps3, Hadhb, Selenop,
Khk, Nherf1, Glul, Rpl10
